Organism: Homo sapiens
Source: Harmonizome dataset Carcinogenome Chemical Perturbation Carcinogenicity Signatures
Set type: small molecule perturbation
Association: gene-small molecule perturbation associations by differential expression of gene following small molecule perturbation
Measurement: gene expression by L1000 assay

Increased expression (31):
- WIF1 (Wnt inhibitory factor 1)
- KLHL21 (kelch like family member 21)
- PPARG (peroxisome proliferator activated receptor gamma)
- AXIN1 (axin 1)
- RRS1 (regulator of ribosome synthesis 1)
- USP7 (ubiquitin specific peptidase 7)
- PHKA1 (phosphorylase kinase regulatory subunit alpha 1)
- GNAI1 (G protein subunit alpha i1)
- MAP2K5 (mitogen-activated protein kinase kinase 5)
- CLNS1A (chloride nucleotide-sensitive channel 1A)
- MKNK1 (MAPK interacting serine/threonine kinase 1)
- DHRS2 (dehydrogenase/reductase 2)
- EDEM1 (ER degradation enhancing alpha-mannosidase like protein 1)
- ZFAND5 (zinc finger AN1-type containing 5)
- ZC3H4 (zinc finger CCCH-type containing 4)
- RPS6KA1 (ribosomal protein S6 kinase A1)
- IL2RG (interleukin 2 receptor subunit gamma)
- ABCF1 (ATP binding cassette subfamily F member 1)
- DNAJC9 (DnaJ heat shock protein family (Hsp40) member C9)
- SATB1 (SATB homeobox 1)
- PARN (poly(A)-specific ribonuclease)
- COX6A1 (cytochrome c oxidase subunit 6A1)
- PCDHB11 (protocadherin beta 11)
- CA3 (carbonic anhydrase 3)
- HSD17B11 (hydroxysteroid 17-beta dehydrogenase 11)
- CHAC1 (ChaC glutathione specific gamma-glutamylcyclotransferase 1)
- GOLGA6L9 (golgin A6 family like 9)
- NAE1 (NEDD8 activating enzyme E1 subunit 1)
- DNTT (DNA nucleotidylexotransferase)
- NPIPB5 (nuclear pore complex interacting protein family member B5)
- NR1H2 (nuclear receptor subfamily 1 group H member 2)

Decreased expression (44):
HAT1, AKR7A2, NPDC1, GOLT1B, TIMM9, PCCB, AKR7A3, CRK, EIF4G1, FAIM, ERGIC2, CANT1, RECQL, TCTA, MAGEH1, SEC62, TMEM39A, INTS13, GORASP2, CBFA2T3, NTAQ1, CRIP2, SIL1, TTC9, YEATS2,
CNIH1, MSMO1, DYNC1I2, ZNF467, MAIP1, SLC33A1, SCAMP4, PLXND1, CD81, LHPP, PPDPF, STRA6, ZHX2, PLAAT4, IFNGR1, INF2, SLC13A3, IDH2, MCTS1

Set: CRCGN015_MCF10A.WT.HP_24H:M14
1,2-dichloroethane 32.27 um perturbation at 24 h in MCF10A.WT.HP (Carcinogenome)
